Gene set: C10ORF128
Species: Homo sapiens
Database: Enrichr library LINCS L1000 CRISPR KO Consensus Sigs
Set type: genes differentially expressed after knockdown, knockout, mutation or overexpression of the named gene
Resource: https://maayanlab.cloud/sigcom-lincs/#/Download

Up-regulated or higher (243):
ABCC3, ABCG2, ABHD4, ACAA1, ADGRG1, ADIRF, AEBP1, AKAP9, AKIRIN1, ALDH5A1, AMDHD2, AMIGO2, AQP3, ARHGEF18, ASCC2, ASS1, ATP2C2, ATP6V0E2, AUTS2, AZU1, BCAS1, BHLHE41, BIK, BLNK, BMP7,
BPHL, BSDC1, CAPNS1, CCN5, CD79A, CD81, CD9, CDH1, CDK14, CDKN1A, CEACAM7, CEBPA, CES3, CLDN7, CLTB, CNPY3, COG7, CST1, CST6, CSTA, CTBP2, CTNNB1, CTSK, CXADR, CYB5R2,
CYBA, CYP4B1, DDRGK1, DEGS1, DENND1B, DHDDS, DNAJB2, DSP, DST, EEF1D, EGR1, EIF5A, EIF6, ELF3, ELMO3, EPCAM, EPHX1, EPS8, ERBB2, ERCC5, EYA2, FIS1, FMO3, GLDC, GPI,
GPR107, GPR143, GPRC5A, HAL, HDLBP, HLA-DQA1, HMGA1, HOMER2, HOXC10, IFI27, IL6R, INAVA, INSR, IRS2, ISG20, ISLR, ITGBL1, ITM2C, ITPR2, JAG1, JUP, KLF6, KRT13, KRT14, KRT17,
KRT18, KRT19, KRT6A, KRT7, KRT8, LAMB3, LAMC2, LBH, LEFTY1, LGR4, LIMCH1, LPCAT1, LSR, LTB, LTBP2, LY6D, LYPD3, MAF, MAP3K6, MBOAT7, MICAL1, MICALL2, MLPH, MUC2, MZB1,
NARF, NCOR2, NEBL, NELL2, NOP56, NOTCH3, NPEPL1, NPIPB3, NVL, OFD1, OPN3, PABPC4, PAPSS2, PCMTD2, PEBP1, PER2, PERP, PGAP3, PHIP, PI3, PIK3IP1, PIM2, PLAUR, PLEKHA5, PLEKHS1,
PMEPA1, PNMA8A, POLR2J, POLR2J2, POU2AF1, PPFIBP2, PRRG4, PTGES, PTN, RAB11FIP1, RAB25, RAMP1, RARRES2, RFNG, RFTN1, RIPK4, RNASET2, RNF44, ROBO1, RRBP1, RREB1, RUBCNL, S100A10, S100A11, S100A2,
SCGB1D2, SCGB2A1, SCGB2A2, SDC1, SEL1L3, SEMA3C, SEMA5A, SERINC5, SERPINA3, SERPINA5, SERPING1, SFN, SFRP4, SHROOM2, SHTN1, SIDT1, SLC1A1, SLC5A6, SLC6A1, SMARCA2, SORL1, SPATA2L, SPIB, SPINT2, SPOCK2,
SPRED2, SPRR3, STAP2, STEAP3, SWAP70, SYBU, TACC2, TACSTD2, TAGLN2, TAOK3, TAPBP, TBCD, TBX3, TCF25, TCL1A, TFAP2C, TFRC, THBS2, TLR4, TM7SF2, TNS3, TRIB2, TRIM29, TRPM4, TTC39A,
TXLNA, UBA1, UCP2, UGDH, USP47, VAMP1, VAMP8, VPS16, WASHC4, WDR45, XPO7, ZC3HAV1, ZGPAT, ZMAT3, ZMYND8, ZNF195, ZNF331, ZNF394

Down-regulated or lower (248):
PLIN1 ALDH1A2 WTAP CDC42EP3 PFN2 PLA2G2A ADIPOQ MCTP1 LTF CCNA2 TLE4 FAM216A PRKD3 FLNC TMEM47 COPS4 USP1 ALDH1A1 ABCC4 ENO3 DUSP11 AGT IMPA2 CASQ2 LYVE1
PPP1R1A SGCB COMMD8 RBP1 TYMS SYNM ACTN2 TTN NDUFAB1 POLE2 CAPZA2 GUCY1A1 RTP4 CA3 TGFB1 PSMD10 CDKN3 MAGEA6 PKIA PCSK6 MOB4 POLB MAD2L1 NRGN NXN
GGH MAGEA3 MYOZ1 RPA3 GJA1 CA2 FABP4 SPINK2 MYL2 MYOZ2 CAV1 PLAT BEX3 PTGS2 PGF BMP4 TMEM165 CD69 S100A9 GIMAP4 AQP1 CPVL NMU HS2ST1 SPTSSA
CPE ZBTB38 SACS APOB TNNC1 GIMAP6 GSTA4 SCG5 APOD ATP2A1 TNNC2 TNNI2 TXNDC9 KIF20A EIF1AY CD200 VPS72 MED28 TCEAL9 AGPAT5 GPR88 DLK1 RHOBTB3 KDM5D ARMCX3
MTUS1 SAR1B ZWINT THAP12 FSTL1 AKR1B1 IFIT5 TNNT1 PDLIM3 ACAT1 MYOM2 MYLK S100A8 MXRA7 FZD6 SST GSTA1 PYGM LMNB1 TMEM126B NDUFB3 HSPB7 SFRP1 IL13RA2 ACTA1
TNNI1 VCAM1 LAMC1 CAMKK2 AIMP1 CLEC2B IFI44 REEP1 NDUFA5 ACAT2 CKM MYL1 CHAC1 HSDL2 NECTIN3 NCK1 CD36 METTL9 ATF1 SLN CYBRD1 MRPS30 LPL LRRC17 SERPINE2
TMSB15A PDP1 SUB1 FERMT2 ACTC1 CCP110 CAND2 CCND2 PSAT1 CXCL10 AZGP1 NDUFB5 RPS4Y1 GBP1 G0S2 MCAM HIGD1A SKP1 CRYAB MYH2 MAT2A KAZN SMAD5 SLC35G2 FKBP1B
TSPAN7 HERC5 ACTG2 GATM LOX PPP1R3C DLGAP5 TSPAN12 CHRNA1 RHOA GBE1 LGALS1 CSRP3 PTGER3 S1PR1 NNMT LDB3 HHEX CNN3 LMO2 NAT1 NUDT9 RTN2 DES FHL1
DNAJA3 KLHL41 TMEM14A NIPSNAP2 CCND1 RCN2 ARPP19 PDCD10 PLOD2 PRIM1 RNASE1 NPY AKR1C3 MAPK6 GSTM3 NTS SGCG PCP4 DKK1 GSTO1 PCLAF SERPINB2 SMPX MYBPC1 SIAH2
TDO2 RIDA MYOT CPB1 NSG1 VBP1 MYL6B PSMA2 MB ATP6V1D SRC LRIG1 RDH11 GUCY1B1 TWSG1 NDUFB6 CD34 FBXO5 GRK5 TPM3 SCRG1 TMEM123 COMMD10
